Triamcinolone_SW 1088
Homo sapiens, Harmonizome dataset Tahoe Therapeutics Tahoe 100M Perturbation Atlas

Triamcinolone perturbation in SW 1088 cell line (Tahoe Therapeutics)

Set type: drug perturbation
Association: gene-drug perturbation associations by differential expression of gene following drug perturbation
Measurement: gene expression by RNA-seq

Increased expression (100):
- COL6A3 (collagen type VI alpha 3 chain)
- HIP1 (huntingtin interacting protein 1)
- MYH9 (myosin heavy chain 9)
- TGFBI (transforming growth factor beta induced)
- HIPK2 (homeodomain interacting protein kinase 2)
- COL5A1 (collagen type V alpha 1 chain)
- EGFR (epidermal growth factor receptor)
- FN1 (fibronectin 1)
- RABGEF1 (RAB guanine nucleotide exchange factor 1)
- PRELID2 (PRELI domain containing 2)
- NAV2 (neuron navigator 2)
- KYNU (kynureninase)
- CDH13 (cadherin 13)
- ABLIM3 (actin binding LIM protein family member 3)
- GBE1 (1,4-alpha-glucan branching enzyme 1)
- HMGA2 (high mobility group AT-hook 2)
- IMMP2L (inner mitochondrial membrane peptidase subunit 2)
- INTS6 (integrator complex subunit 6)
- ZMYND8 (zinc finger MYND-type containing 8)
- FNIP1 (folliculin interacting protein 1)
- SPTBN1 (spectrin beta, non-erythrocytic 1)
- SND1 (staphylococcal nuclease and tudor domain containing 1)
- NRXN3 (neurexin 3)
- PLEC (plectin)
- PRKCA (protein kinase C alpha)
- FLNA (filamin A)
- PDLIM5 (PDZ and LIM domain 5)
- GLUL (glutamate-ammonia ligase)
- PIK3R1 (phosphoinositide-3-kinase regulatory subunit 1)
- ABL2 (ABL proto-oncogene 2, non-receptor tyrosine kinase)
- FKBP5 (FKBP prolyl isomerase 5)
- N4BP2L2 (NEDD4 binding protein 2 like 2)
- AKAP12 (A-kinase anchoring protein 12)
- SF3B1 (splicing factor 3b subunit 1)
- ZSWIM6 (zinc finger SWIM-type containing 6)
- TTC3 (tetratricopeptide repeat domain 3)
- MACF1 (microtubule actin crosslinking factor 1)
- VEGFA (vascular endothelial growth factor A)
- NCOR2 (nuclear receptor corepressor 2)
- SEC24A (SEC24 homolog A, COPII component)
- HUWE1 (HECT, UBA and WWE domain containing E3 ubiquitin protein ligase 1)
- PTPRM (protein tyrosine phosphatase receptor type M)
- DPYD (dihydropyrimidine dehydrogenase)
- ARHGAP24 (Rho GTPase activating protein 24)
- TSC22D3 (TSC22 domain family member 3)
- ROBO1 (roundabout guidance receptor 1)
- VCL (vinculin)
- TNIP1 (TNFAIP3 interacting protein 1)
- PGM3 (phosphoglucomutase 3)
- ATXN1 (ataxin 1)
- AUH (AU RNA binding methylglutaconyl-CoA hydratase)
- CTNND1 (catenin delta 1)
- ANLN (anillin, actin binding protein)
- SEC61A1 (SEC61 translocon subunit alpha 1)
- TBC1D8 (TBC1 domain family member 8)
- SAMD4A (sterile alpha motif domain containing 4A)
- JPH2 (junctophilin 2)
- MBNL2 (muscleblind like splicing regulator 2)
- SIPA1L1 (signal induced proliferation associated 1 like 1)
- PFKFB4 (6-phosphofructo-2-kinase/fructose-2,6-biphosphatase 4)
- GFPT1 (glutamine--fructose-6-phosphate transaminase 1)
- NAV1 (neuron navigator 1)
- GPATCH2L (G-patch domain containing 2 like)
- CHD9 (chromodomain helicase DNA binding protein 9)
- KMT2C (lysine methyltransferase 2C)
- UBAP2 (ubiquitin associated protein 2)
- SPTAN1 (spectrin alpha, non-erythrocytic 1)
- EPS8 (EGFR pathway substrate 8, signaling adaptor)
- CD55 (CD55 molecule (Cromer blood group))
- ZNF644 (zinc finger protein 644)
- TIMP3 (TIMP metallopeptidase inhibitor 3)
- ERGIC1 (endoplasmic reticulum-golgi intermediate compartment 1)
- DST (dystonin)
- COL6A2 (collagen type VI alpha 2 chain)
- KDM4B (lysine demethylase 4B)
- FUS (FUS DNA/RNA binding protein)
- NBAS (NBAS subunit of NRZ tethering complex)
- SOD2 (superoxide dismutase 2)
- UBE3C (ubiquitin protein ligase E3C)
- AGO3 (argonaute RISC catalytic component 3)
- HNRNPA2B1 (heterogeneous nuclear ribonucleoprotein A2/B1)
- PCNX4 (pecanex 4)
- PIK3C2A (phosphatidylinositol-4-phosphate 3-kinase catalytic subunit type 2 alpha)
- SEC24D (SEC24 homolog D, COPII component)
- MYOF (myoferlin)
- CDH11 (cadherin 11)
- COL7A1 (collagen type VII alpha 1 chain)
- PITPNC1 (phosphatidylinositol transfer protein cytoplasmic 1)
- KAZN (kazrin, periplakin interacting protein)
- FBXO32 (F-box protein 32)
- COPB1 (coat protein complex I subunit beta 1)
- ACTN4 (actinin alpha 4)
- FAM107B (family with sequence similarity 107 member B)
- HERC4 (HECT and RLD domain containing E3 ubiquitin protein ligase 4)
- DPYSL2 (dihydropyrimidinase like 2)
- IRS2 (insulin receptor substrate 2)
- UBR1 (ubiquitin protein ligase E3 component n-recognin 1)
- ARHGAP5 (Rho GTPase activating protein 5)
- HDAC9 (histone deacetylase 9)
- SEPTIN2 (septin 2)

Decreased expression (100):
- GAPDH (glyceraldehyde-3-phosphate dehydrogenase)
- VIM (vimentin)
- TMSB10 (thymosin beta 10)
- SPARC (secreted protein acidic and cysteine rich)
- B2M (beta-2-microglobulin)
- MT2A (metallothionein 2A)
- COL1A1 (collagen type I alpha 1 chain)
- FTL (ferritin light chain)
- SDC4 (syndecan 4)
- PTMA (prothymosin alpha)
- CYP1B1 (cytochrome P450 family 1 subfamily B member 1)
- ENO1 (enolase 1)
- COL1A2 (collagen type I alpha 2 chain)
- CCNI (cyclin I)
- KMT2E (lysine methyltransferase 2E (inactive))
- PHLDA1 (pleckstrin homology like domain family A member 1)
- LGALS1 (galectin 1)
- LDHA (lactate dehydrogenase A)
- IGFBP3 (insulin like growth factor binding protein 3)
- CADM1 (cell adhesion molecule 1)
- ELL2 (elongation factor for RNA polymerase II 2)
- UBC (ubiquitin C)
- IL6 (interleukin 6)
- NAMPT (nicotinamide phosphoribosyltransferase)
- PKM (pyruvate kinase M1/2)
- RTN4 (reticulon 4)
- ITGA3 (integrin subunit alpha 3)
- SMAD3 (SMAD family member 3)
- ZNF395 (zinc finger protein 395)
- HSP90AB1 (heat shock protein 90 alpha family class B member 1)
- PIAS1 (protein inhibitor of activated STAT 1)
- TRIO (trio Rho guanine nucleotide exchange factor)
- RPLP1 (ribosomal protein lateral stalk subunit P1)
- STC1 (stanniocalcin 1)
- RPL34 (ribosomal protein L34)
- NDRG1 (N-myc downstream regulated 1)
- ECE1 (endothelin converting enzyme 1)
- BNIP3L (BCL2 interacting protein 3 like)
- TXNIP (thioredoxin interacting protein)
- SEPTIN7 (septin 7)
- CALR (calreticulin)
- CD99 (CD99 molecule (Xg blood group))
- NUCKS1 (nuclear casein kinase and cyclin dependent kinase substrate 1)
- SLC2A3 (solute carrier family 2 member 3)
- CXCL8 (C-X-C motif chemokine ligand 8)
- SCD (stearoyl-CoA desaturase)
- GNAS (GNAS complex locus)
- MAP1B (microtubule associated protein 1B)
- ARRDC3 (arrestin domain containing 3)
- H3-3B (H3.3 histone B)
- LOX (lysyl oxidase)
- PSD3 (pleckstrin and Sec7 domain containing 3)
- PCBP2 (poly(rC) binding protein 2)
- SEC31A (SEC31 homolog A, COPII component)
- JUN (Jun proto-oncogene, AP-1 transcription factor subunit)
- RAB1A (RAB1A, member RAS oncogene family)
- SERPINE1 (serpin family E member 1)
- PAFAH1B1 (platelet activating factor acetylhydrolase 1b regulatory subunit 1)
- ANXA5 (annexin A5)
- F3 (coagulation factor III, tissue factor)
- ZC3HAV1 (zinc finger CCCH-type containing, antiviral 1)
- PGK1 (phosphoglycerate kinase 1)
- CDK6 (cyclin dependent kinase 6)
- MARCKS (myristoylated alanine rich protein kinase C substrate)
- MEF2A (myocyte enhancer factor 2A)
- PTN (pleiotrophin)
- HMGB1 (high mobility group box 1)
- MAP4K4 (mitogen-activated protein kinase kinase kinase kinase 4)
- EGR1 (early growth response 1)
- RPL32 (ribosomal protein L32)
- RSAD2 (radical S-adenosyl methionine domain containing 2)
- DEPP1 (DEPP autophagy regulator 1)
- SEC23A (SEC23 homolog A, COPII component)
- ITGA2 (integrin subunit alpha 2)
- ZNF292 (zinc finger protein 292)
- MARCHF6 (membrane associated ring-CH-type finger 6)
- SPAG9 (sperm associated antigen 9)
- NOP58 (NOP58 ribonucleoprotein)
- COXFA4 (cytochrome c oxidase associated subunit FA4)
- CALM1 (calmodulin 1)
- RLF (RLF zinc finger)
- RIGI (RNA sensor RIG-I)
- RPS6 (ribosomal protein S6)
- CD44 (CD44 molecule (IN blood group))
- GPCPD1 (glycerophosphocholine phosphodiesterase 1)
- BSG (basigin (Ok blood group))
- VDAC1 (voltage dependent anion channel 1)
- POMP (proteasome maturation protein)
- COL6A1 (collagen type VI alpha 1 chain)
- ACTG1 (actin gamma 1)
- BASP1 (brain abundant membrane attached signal protein 1)
- CAV1 (caveolin 1)
- RPS25 (ribosomal protein S25)
- RRBP1 (ribosome binding protein 1)
- NF1 (neurofibromin 1)
- ARID4B (AT-rich interaction domain 4B)
- CALM2 (calmodulin 2)
- CBX3 (chromobox 3)
- TUBB (tubulin beta class I)
- SERF2 (small EDRK-rich factor 2)
